Organism: Homo sapiens
Source: Enrichr library LINCS L1000 Chem Pert Consensus Sigs
Set type: genes differentially expressed after treatment with a drug or compound
Resource: https://maayanlab.cloud/sigcom-lincs/#/Download

Up-regulated or higher (240):
NRXN3, PTCH1, MARCKS, CAP2, RTN3, LLGL2, BACE1, CYB5A, HBD, HILPDA, MBD2, TRAPPC4, PHLDA1, SAP30, NETO2, PNMA2, SOBP, C3AR1, PRPF40A, TUBB2A, TGFA, OLFM1, IDH2, TSPAN13, RBM12B,
S100B, PITX1, RPP38, AFG2B, ALDH1A1, TMEM47, SMS, SST, LTBP1, HSPD1, GPR37, ENOPH1, PSMD10, STEAP1, TMEM70, MRFAP1L1, RAMP1, DMXL2, TIPARP, INHBB, RPA3, SEC62, BARD1, ZW10, SGCE,
RAP2A, SCARB2, ADK, RELN, ARL3, CYTL1, SNAPC1, ACTA2, CDC20, RNF167, DDX42, STAG3, TEFM, NDUFAF3, TCTA, STEAP3, ARPP19, FGF13, MYBL1, PRPH, COL1A2, CTSC, ZC2HC1A, TIMM8B, RAB14,
GRB14, TSPAN8, MPZL2, LRPPRC, METTL18, MARCKSL1, CCR1, P2RX5, AK4, HMGCS2, TM9SF3, MAFB, ZNF217, TUBA4A, FOXD1, LMO2, S100P, GUK1, GOLGA7, AASDHPPT, MRPL20, CALCA, CENPE, TBC1D31, TYROBP,
CEBPZ, ORC3, CSF1R, KDM3A, KAZN, CCL2, ALDH2, POLR2I, MRPL40, ZBTB38, CLU, EGR2, GNG5, RFC5, SCG2, FGFR3, RNF103, BEX1, SDC2, STAT1, NPY, IFRD2, CLIC4, PRDX1, WSB1,
PGAM1, RAB40B, TUBB4B, ATP6V1D, CDC50A, RND3, HOPX, PEG3, BCAR3, ANO1, RAB9A, STMN2, TACSTD2, GINS2, PLPP3, HPRT1, NRIP3, EPHX1, BLNK, SLBP, ENPP2, MYL9, PDPK1, ZFP36L1, PEG10,
RGL1, QKI, TWIST1, RAB5C, PLOD2, SERPINE1, TMEM123, TGFBI, MFF, ARHGDIB, EREG, APMAP, IGFBP5, RRAGD, IFI44L, AGR2, CHI3L1, C1QB, RYBP, PLBD1, CADM1, CAV2, CDKN3, CCN1, DMD,
LGALS3, ERGIC2, NFATC3, TBX2, MAOA, CENPU, HMGB3, LYZ, AHR, GATM, CPD, ARL6IP1, TXNIP, AOPEP, RDX, MAB21L2, UAP1, FABP5, G0S2, RHOBTB3, WASHC4, RFC2, PPIF, USP7, PUS3,
FAM107A, CLEC7A, F3, NAA15, GPRC5A, C1QA, YBX3, DYNLL1, GOLT1B, KCTD12, ID3, RHOB, THBS1, CDH2, HBB, PPP1R3C, DAAM1, VAMP7, HSPA14, ALDH1A3, RNASET2, TAC1, PCDH9, NEBL, CYP1B1,
WNT5A, OPHN1, CTNND1, EFHD1, IL1R1, TLR4, CRLF1, NQO1, SMIM8, CREG1, ITGAE, INTS13, ALCAM, SPAG16, FPR3

Down-regulated or lower (248):
AAMDC, ABAT, ABCC4, ABCF1, ABL1, ACAT2, ACD, ADAM28, ADAMTS1, ADCY1, ADD3, ADNP2, AGTR1, AKAP7, AKAP8, APOD, AREG, ASMTL, ASS1, ATP2B4, B4GALT3, BAG3, BCAM, BEX3, BEX4,
BST2, BTG2, BTG3, BTN3A1, CAPG, CAVIN3, CCNB1, CD200, CD55, CDC25B, CFB, CHRDL1, CITED1, CLNS1A, COG2, COL4A5, COL4A6, COL5A2, COL6A1, COL6A2, CPB1, CRABP2, CRYBG1, CST3, CTSK,
CXCL13, CXCL14, CYFIP2, CYP26A1, DACH1, DBN1, DCHS1, DCN, DENND1B, DHX40, DNAJC12, ECM1, EDN3, EGFL6, EOGT, EPHX2, ERBB4, ESR1, FAM117A, FBLN1, FBXO21, FGF9, FLOT1, FLT3, FST,
GAB2, GABBR1, GAS1, GATA2, GATA3, GBP2, GDF3, GNA15, GNG12, GOLGB1, GOLPH3L, GRIA2, GSDME, HDAC9, HECA, HERPUD1, HLA-DOB, HLA-G, HMG20B, HPGD, HPGDS, HSPA1A, HSPH1, IFI16, IFITM2,
IL32, IL6R, ILK, ITGA3, ITM2A, JCHAIN, JMJD6, KANK1, KAT7, KCTD14, KIF14, KRT13, KRT14, KRT15, KRT17, KRT5, KRT6A, LAPTM4B, LDLR, LGALS2, LRP2, LRRC15, LSM5, LTBP3, LXN,
LY6E, LYPD3, MAPKAPK2, MAST4, MBOAT7, MED24, METTL9, MICALL1, MME, MSRB2, MTMR11, MZB1, NAA16, NANOG, NEK3, NEO1, NES, NIT2, NOP53, NOTCH2NLA, NQO2, NSG1, NTS, NXN, OLFM4,
OSBPL10, PAGE4, PAK1, PARVB, PBXIP1, PCCB, PCK1, PDE4B, PDGFRL, PDLIM1, PDZK1, PDZK1IP1, PER1, PGGHG, PHLDA2, PI3, PI4KB, PKM, PKP1, PLAT, PLCB1, PLEKHB1, PLXNC1, PMF1, PMM2,
PMP22, POLR1D, PPP1R15A, PRAME, PRSS16, PTGS2, PTH2R, PTN, PTPRK, RAB29, RAI2, RCN1, RGS2, RIPOR2, RNF144A, RSF1, S100A6, S100A8, SCGB1D2, SCGB2A1, SCGB2A2, SCUBE2, SEL1L3, SEMA6A, SERPINB6,
SERPINF1, SFRP1, SFRP4, SGCD, SI, SLC33A1, SLC67A1, SLC7A1, SLC7A7, SLCO4A1, SMYD3, SOD2, SPATA20, SPON1, STAT6, SUSD4, SVIL, TAP1, TATDN2, TBX3, TCF12, TCF7L2, TCN1, TGFB1I1, TGFBR3,
TM4SF1, TMEM45A, TNFSF10, TNIP1, TNNT1, TP63, TPSAB1, TRIM2, TSPYL2, UFM1, USP3, UVRAG, VPS16, VRK3, VTCN1, WFDC2, WT1, XBP1, YY1AP1, ZBTB20, ZC3H12A, ZNF532, ZYX

Set: Cephalotaxine
